Gene set: CEMIP2
Organism: Homo sapiens
Source: Harmonizome dataset CM4AI KOLF21J CRISPRi Gene Perturbation Atlas
Set type: gene perturbation
Association: gene-gene perturbation associations by differential expression of gene A following perturbation of gene B
Measurement: gene expression by RNA-seq
cell migration inducing hyaluronidase 2 (NCBI Entrez Gene Database, 23670)

Increased expression (242):
C9orf152, IDUA, CCR9, SETSIP, TBATA, MS4A13, VSX1, CNTFR, CAPS, C1QTNF2, CCDC38, C8orf74, OR1L6, TMEM79, CD164L2, LCN15, SLC28A3, ZNF324, KCNE4, KLRF2, BARX1, PLB1, CD34, ABRA, MAGED4,
WNK4, DBH, APOA5, NOXA1, GALNT5, KRTAP13-4, CCDC83, PNPLA1, MYO1G, GALR2, ASGR2, GSTT2, PLEK2, NMUR1, GAD1, SLC10A2, LANCL3, HPGD, HLX, CASP4, CCNB3, LIPJ, LRRC14B, MTNR1B, PCDHB10,
EPB42, GJB3, MILR1, C15orf62, FABP1, CLEC12A, SLC6A1, TMPRSS11F, SLC26A7, HPCAL4, ZNF98, RSPH6A, SPINK4, AADACL3, PTGDR2, LIM2, REN, C11orf87, ADGB, WNT11, TRPV6, CXCL14, NHLRC1, SSTR5, GRIA2,
TYRP1, UCP3, KCNJ8, KCNJ9, MBD3L3, PAX5, ARHGAP36, NPSR1, ADAM33, GNAT3, POF1B, IL36R, EMP1, ELOVL3, RHCG, CHRNA1, HTRA3, ITGB3, RBM20, NT5DC4, HUS1B, CLEC4D, TMPRSS3, FRG2C, AQP6,
ARR3, CXCR4, CDHR5, RTBDN, TIGD3, FAM163A, ACSBG2, CDH17, EFCAB12, C17orf113, H2BK1, OTP, CIMAP1B, CLEC18A, FKBP1C, SAXO4, SYT15B, HMGB4, DCT, CXCL13, VAV1, PRTN3, SLC6A20, F13B, ZNF728,
AKAIN1, CLEC4A, MOG, ITGAL, RP1, FUT3, POTEF, FAM228A, ACKR1, RASD2, ALOX15B, ANKRD33, IER5L, MT1M, OR56B1, HEPACAM, TGM2, HTR4, MAGEA12, TICAM1, HTR3E, CYP2J2, MLC1, FOSB, SCGB1A1,
WNT16, IL17REL, DNAJB13, GC, SMAD9, ASB9, LCNL1, RGSL1, PCDHGB5, ALAS2, CMTM5, OR3A1, XKRX, CST7, TBPL2, BMX, GRAP, TBC1D9, SCLT1, ENGASE, PRDX4, UBE2L6, ZNF175, ITPRIP, E2F8,
CHD8, SPAAR, MPC1, TMPRSS11D, CFAP73, GSTM2, MNS1, POLRMT, STK35, METAP2, SGPP1, DHX33, CCDC110, ADGRE5, PLN, CPZ, FAM178B, ADAM32, CNGB3, CCDC146, RNF111, NEK5, NF1, ERC1, CH25H,
ADCY9, AIM2, MRPS30, FNDC11, RASSF5, GULP1, AKAP7, ASMTL, UBXN10, PPL, SENP2, WDR64, GLTP, GDF6, DLGAP1, AMPD3, CTXN1, LRRFIP1, ARK2N, ZNF526, TMTC3, PIGH, PSME3, SENP6, MINDY4,
DAPK2, BMP2K, SLC71A1, H2AC8, RAPGEFL1, NHSL2, DNAJB2, INSIG1, FANCE, NDEL1, FAM169A, RHBDD2, EEF2KMT, SORBS1, TNPO2, SYNE4, DMXL2

Decreased expression (117):
- TECTA (tectorin alpha)
- VSTM2A (V-set and transmembrane domain containing 2A)
- ATP13A2 (ATPase cation transporting 13A2)
- VIT (vitrin)
- TERB1 (telomere repeat binding bouquet formation protein 1)
- ACKR2 (atypical chemokine receptor 2)
- KRTAP5-11 (keratin associated protein 5-11)
- RUNX3 (RUNX family transcription factor 3)
- BLNK (B cell linker)
- KCNH4 (potassium voltage-gated channel subfamily H member 4)
- SLC28A1 (solute carrier family 28 member 1)
- GABRG1 (gamma-aminobutyric acid type A receptor subunit gamma1)
- RNASEL (ribonuclease L)
- DNAAF3 (dynein axonemal assembly factor 3)
- TMC3 (transmembrane channel like 3)
- GRIN2C (glutamate ionotropic receptor NMDA type subunit 2C)
- OTX1 (orthodenticle homeobox 1)
- KIF12 (kinesin family member 12)
- SLC22A6 (solute carrier family 22 member 6)
- PPP1R3D (protein phosphatase 1 regulatory subunit 3D)
- PRDM6 (PR/SET domain 6)
- ZNF547 (zinc finger protein 547)
- PROZ (protein Z, vitamin K dependent plasma glycoprotein)
- CSDC2 (cold shock domain containing C2)
- RHCE (Rh blood group CcEe antigens)
- RIPK4 (receptor interacting serine/threonine kinase 4)
- OPTC (opticin)
- MGP (matrix Gla protein)
- GOLGA6L10 (golgin A6 family like 10)
- SH2D4B (SH2 domain containing 4B)
- TEKTIP1 (tektin bundle interacting protein 1)
- TEX29 (testis expressed 29)
- HEY1 (hes related family bHLH transcription factor with YRPW motif 1)
- TAPBPL (TAP binding protein like)
- FXR1 (FMR1 autosomal homolog 1)
- NCOA2 (nuclear receptor coactivator 2)
- DCXR (dicarbonyl and L-xylulose reductase)
- CDK11A (cyclin dependent kinase 11A)
- OSBPL10 (oxysterol binding protein like 10)
- DPPA2 (developmental pluripotency associated 2)
- ARMC6 (armadillo repeat containing 6)
- GCC1 (GRIP and coiled-coil domain containing 1)
- TICAM2 (TIR domain containing adaptor molecule 2)
- ARID5A (AT-rich interaction domain 5A)
- ZNF25 (zinc finger protein 25)
- SLCO1B1 (solute carrier organic anion transporter family member 1B1)
- CAPN3 (calpain 3)
- OR2A14 (olfactory receptor family 2 subfamily A member 14)
- C9orf153 (chromosome 9 open reading frame 153)
- TCEAL9 (transcription elongation factor A like 9)
- CNNM3 (cyclin and CBS domain divalent metal cation transport mediator 3)
- MRPL2 (mitochondrial ribosomal protein L2)
- LRIG1 (leucine rich repeats and immunoglobulin like domains 1)
- CEMIP2 (cell migration inducing hyaluronidase 2)
- EXOC7 (exocyst complex component 7)
- PSMD6 (proteasome 26S subunit, non-ATPase 6)
- MARCKSL1 (MARCKS like 1)
- DHX15 (DEAH-box helicase 15)
- ZNF678 (zinc finger protein 678)
- GINS2 (GINS complex subunit 2)
- ZNF136 (zinc finger protein 136)
- GTF2A2 (general transcription factor IIA subunit 2)
- FAM110C (family with sequence similarity 110 member C)
- RPS6KA4 (ribosomal protein S6 kinase A4)
- PSD (pleckstrin and Sec7 domain containing)
- COMTD1 (catechol-O-methyltransferase domain containing 1)
- CYP2C8 (cytochrome P450 family 2 subfamily C member 8)
- CCDC175 (coiled-coil domain containing 175)
- RPS6KL1 (ribosomal protein S6 kinase like 1)
- PECR (peroxisomal trans-2-enoyl-CoA reductase)
- PGM2L1 (phosphoglucomutase 2 like 1)
- SEPTIN3 (septin 3)
- BORCS6 (BLOC-1 related complex subunit 6)
- SETD5 (SET domain containing 5)
- LRRC19 (leucine rich repeat containing 19)
- PABPN1 (poly(A) binding protein nuclear 1)
- HSD17B11 (hydroxysteroid 17-beta dehydrogenase 11)
- TMEM208 (transmembrane protein 208)
- GTF2H3 (general transcription factor IIH subunit 3)
- ABCB5 (ATP binding cassette subfamily B member 5)
- GPATCH2L (G-patch domain containing 2 like)
- RPLP0 (ribosomal protein lateral stalk subunit P0)
- MISO1 (mitochondrial inner membrane subdomain organizer 1)
- AMT (aminomethyltransferase)
- FNTA (farnesyltransferase, CAAX box, subunit alpha)
- FOXA3 (forkhead box A3)
- APOO (apolipoprotein O)
- RNF31 (ring finger protein 31)
- PTPRN2 (protein tyrosine phosphatase receptor type N2)
- C12orf60 (chromosome 12 open reading frame 60)
- NUP188 (nucleoporin 188)
- VASH1 (vasohibin 1)
- ESRRG (estrogen related receptor gamma)
- MTCL3 (MTCL family member 3)
- FAM124A (family with sequence similarity 124 member A)
- OGA (O-GlcNAcase)
- MAPK13 (mitogen-activated protein kinase 13)
- MICA (MHC class I polypeptide-related sequence A)
- R3HDM1 (R3H domain containing 1)
- UCK2 (uridine-cytidine kinase 2)
- CHD2 (chromodomain helicase DNA binding protein 2)
- PWWP3A (PWWP domain containing 3A, DNA repair factor)
- EXOC4 (exocyst complex component 4)
- SMAP1 (small ArfGAP 1)
- NCAPD2 (non-SMC condensin I complex subunit D2)
- DHCR24 (24-dehydrocholesterol reductase)
- HNMT (histamine N-methyltransferase)
- MEGF10 (multiple EGF like domains 10)
- ZBTB7C (zinc finger and BTB domain containing 7C)
- SRI (sorcin)
- KIT (KIT proto-oncogene, receptor tyrosine kinase)
- ZKSCAN4 (zinc finger with KRAB and SCAN domains 4)
- LRATD2 (LRAT domain containing 2)
- MCOLN1 (mucolipin TRP cation channel 1)
- ZSCAN21 (zinc finger and SCAN domain containing 21)
- IL1RAP (interleukin 1 receptor accessory protein)
- DCAF8 (DDB1 and CUL4 associated factor 8)
